Organism: Homo sapiens
Source: Harmonizome dataset Carcinogenome Chemical Perturbation Carcinogenicity Signatures
Set type: small molecule perturbation
Association: gene-small molecule perturbation associations by differential expression of gene following small molecule perturbation
Measurement: gene expression by L1000 assay

Increased expression (29):
CHMP6, UBQLN2, MAP3K4, IKBKE, GPATCH8, RPP38, MLLT11, HERC6, STIMATE, LAGE3, MYLK, CTSL, GNAI1, PRKCH, E2F2, MCOLN1, MEST, CYCS, PNKP, MAP7, ASCC3, ZNF589, KHDC4, SRC, SNAP25,
LY6E, COQ3, RRAGA, RAB21

Decreased expression (27):
ZMIZ1 TLR4 MAP4K4 PSRC1 LDHD UGDH FBXL12 CCDC86 IARS2 HMG20B ITGAE TP53BP2 ITFG1 HSD17B11 VAT1 NRIP1 SLC35F2 RNF167 OXA1L PLA2G15 SLC7A5 ATP6V0B FGFR4 FAM111A BZW2
TCTN1 CDC25B

Gene set: CRCGN010_HEPG2_24H:P20
benzoic acid, sodium 20.1 um perturbation at 24 h in HEPG2 (Carcinogenome)
